Markers Of Dorsal Lateral Geniculate Nucleus In Dorsal Thalamus PMID22996553
Homo sapiens, Enrichr library HDSigDB Human 2021

Study: PMID:22996553
Set type: gene signatures collected for Huntington's disease research
Resource: https://www.hdinhd.org/

Genes (39):
- EIF4E1B (eukaryotic translation initiation factor 4E family member 1B)
- PRMT8 (protein arginine methyltransferase 8)
- EPPK1 (epiplakin 1)
- SOHLH1 (spermatogenesis and oogenesis specific basic helix-loop-helix 1)
- MADCAM1 (mucosal vascular addressin cell adhesion molecule 1)
- SAG (S-antigen visual arrestin)
- CELSR1 (cadherin EGF LAG seven-pass G-type receptor 1)
- FBXO40 (F-box protein 40)
- FUT1 (fucosyltransferase 1 (H blood group))
- RSPH4A (radial spoke head component 4A)
- MKX (mohawk homeobox)
- LZTS1 (leucine zipper tumor suppressor 1)
- CCDC88B (coiled-coil and HOOK domain protein 88B)
- CD6 (CD6 molecule)
- EFHD2 (EF-hand domain family member D2)
- SKAP1 (src kinase associated phosphoprotein 1)
- PHLDA2 (pleckstrin homology like domain family A member 2)
- PALM3 (paralemmin 3)
- SLC12A8 (solute carrier family 12 member 8)
- STAC2 (SH3 and cysteine rich domain 2)
- CARD9 (caspase recruitment domain family member 9)
- TDRD1 (tudor domain containing 1)
- ANK1 (ankyrin 1)
- FBLN7 (fibulin 7)
- PLA2G3 (phospholipase A2 group III)
- SIAH3 (siah E3 ubiquitin protein ligase family member 3)
- CDCA7 (cell division cycle associated 7)
- TRIM58 (tripartite motif containing 58)
- BICDL2 (BICD family like cargo adaptor 2)
- GADL1 (GAD like acidic amino acid decarboxylase 1)
- TSHZ2 (teashirt zinc finger homeobox 2)
- CLEC4G (C-type lectin domain family 4 member G)
- ANKRD34B (ankyrin repeat domain 34B)
- WNT16 (Wnt family member 16)
- RHOV (ras homolog family member V)
- CABP1 (calcium binding protein 1)
- SCN4B (sodium voltage-gated channel beta subunit 4)
- CFAP157 (cilia and flagella associated protein 157)
- LIPH (lipase H)
